Organism: Homo sapiens
Source: Enrichr library LINCS L1000 Chem Pert
Set type: genes differentially expressed after treatment with a drug or compound
Resource: https://clue.io/

Up-regulated or higher (56):
- MYC (MYC proto-oncogene, bHLH transcription factor)
- GLIPR1 (GLI pathogenesis related 1)
- CCN1 (cellular communication network factor 1)
- FOS (Fos proto-oncogene, AP-1 transcription factor subunit)
- GPR183 (G protein-coupled receptor 183)
- LTB (lymphotoxin beta)
- MMP1 (matrix metallopeptidase 1)
- CTTN (cortactin)
- SERPINF1 (serpin family F member 1)
- JUNB (JunB proto-oncogene, AP-1 transcription factor subunit)
- BHLHE40 (basic helix-loop-helix family member e40)
- HMOX1 (heme oxygenase 1)
- NUPR1 (nuclear protein 1, transcriptional regulator)
- MICAL2 (microtubule associated monooxygenase, calponin and LIM domain containing 2)
- APBB2 (amyloid beta precursor protein binding family B member 2)
- RGS1 (regulator of G protein signaling 1)
- EPHX1 (epoxide hydrolase 1)
- MEF2C (myocyte enhancer factor 2C)
- GPC1 (glypican 1)
- FDXR (ferredoxin reductase)
- NR4A2 (nuclear receptor subfamily 4 group A member 2)
- NR4A1 (nuclear receptor subfamily 4 group A member 1)
- SCNN1A (sodium channel epithelial 1 subunit alpha)
- IL7R (interleukin 7 receptor)
- RAB11FIP1 (RAB11 family interacting protein 1)
- BTG2 (BTG anti-proliferation factor 2)
- CXCL13 (C-X-C motif chemokine ligand 13)
- TUFT1 (tuftelin 1)
- FOSB (FosB proto-oncogene, AP-1 transcription factor subunit)
- RRAD (RRAD, Ras related glycolysis inhibitor and calcium channel regulator)
- EEF1A2 (eukaryotic translation elongation factor 1 alpha 2)
- CCN2 (cellular communication network factor 2)
- ZFPM2 (zinc finger protein, FOG family member 2)
- HBEGF (heparin binding EGF like growth factor)
- MT1E (metallothionein 1E)
- COQ8A (coenzyme Q8A)
- TRIM22 (tripartite motif containing 22)
- GADD45A (growth arrest and DNA damage inducible alpha)
- JUN (Jun proto-oncogene, AP-1 transcription factor subunit)
- PMAIP1 (phorbol-12-myristate-13-acetate-induced protein 1)
- SIK1 (salt inducible kinase 1)
- CHI3L1 (chitinase 3 like 1)
- KLF4 (KLF transcription factor 4)
- STEAP3 (STEAP3 metalloreductase)
- AKR1B10 (aldo-keto reductase family 1 member B10)
- ZMAT3 (zinc finger matrin-type 3)
- DYRK3 (dual specificity tyrosine phosphorylation regulated kinase 3)
- SESN1 (sestrin 1)
- SPP1 (secreted phosphoprotein 1)
- EGR1 (early growth response 1)
- CDKN1A (cyclin dependent kinase inhibitor 1A)
- ATF3 (activating transcription factor 3)
- EGR3 (early growth response 3)
- DUSP1 (dual specificity phosphatase 1)
- CLDN1 (claudin 1)
- ODC1 (ornithine decarboxylase 1)

Down-regulated or lower (35):
- GNAS (GNAS complex locus)
- TCN1 (transcobalamin 1)
- MAP7 (microtubule associated protein 7)
- SAP30 (Sin3A associated protein 30)
- FZD7 (frizzled class receptor 7)
- CYBA (cytochrome b-245 alpha chain)
- TUBB4B (tubulin beta 4B class IVb)
- EDNRB (endothelin receptor type B)
- DLGAP5 (DLG associated protein 5)
- TIMP3 (TIMP metallopeptidase inhibitor 3)
- CSGALNACT1 (chondroitin sulfate N-acetylgalactosaminyltransferase 1)
- NES (nestin)
- MARCKSL1 (MARCKS like 1)
- KLK6 (kallikrein related peptidase 6)
- NETO2 (neuropilin and tolloid like 2)
- AURKA (aurora kinase A)
- MAN1A1 (mannosidase alpha class 1A member 1)
- SOX10 (SRY-box transcription factor 10)
- LGR4 (leucine rich repeat containing G protein-coupled receptor 4)
- CDA (cytidine deaminase)
- ACP6 (acid phosphatase 6, lysophosphatidic)
- NUSAP1 (nucleolar and spindle associated protein 1)
- CCNA2 (cyclin A2)
- ETV1 (ETS variant transcription factor 1)
- AURKB (aurora kinase B)
- ERBB3 (erb-b2 receptor tyrosine kinase 3)
- AZGP1 (alpha-2-glycoprotein 1, zinc-binding)
- JCHAIN (joining chain of multimeric IgA and IgM)
- IQGAP2 (IQ motif containing GTPase activating protein 2)
- PYGB (glycogen phosphorylase B)
- SMC4 (structural maintenance of chromosomes 4)
- TLR4 (toll like receptor 4)
- LPAR1 (lysophosphatidic acid receptor 1)
- POLE2 (DNA polymerase epsilon 2, accessory subunit)
- PLP1 (proteolipid protein 1)

Gene set: LJP006 A375 24H-BMS-387032-0.37
